Set: PDE6A
Species: Homo sapiens
Database: Harmonizome dataset LINCS L1000 CMAP CRISPR Knockout Consensus Signatures
Description: phosphodiesterase 6A, cGMP-specific, rod, alpha. This gene encodes the cyclic-GMP (cGMP)-specific phosphodiesterase 6A alpha subunit, expressed in cells of the retinal rod outer segment. The phosphodiesterase 6 holoenzyme is a heterotrimer composed of an alpha, beta, and two gamma subunits. cGMP is an important regulator of rod cell membrane current, and its dynamic concentration is established by phosphodiesterase 6A cGMP hydrolysis and guanylate cyclase cGMP synthesis. The protein is a subunit of a key phototransduction enzyme and participates in processes of transmission and amplification of the visual signal. Mutations in this gene have been identified as one cause of autosomal recessive retinitis pigmentosa. [provided by RefSeq, Jul 2008] (NCBI Entrez Gene Database, 5145)
Link: https://ncbi.nlm.nih.gov/gene/5145
Set type: gene perturbation
Association: gene-gene associations by differential expression of gene A following perturbation of gene B
Measurement: gene expression by L1000 assay

Increased expression (250):
RPS4Y1, CA12, EIF1AY, BASP1, NAV2, GJA1, EPHB2, SIK1, KDM5D, CHD7, PCNA, BMP2, ZMIZ1, ADI1, DNAJA3, LGR4, LIMCH1, ID3, CDH1, TLCD3A, UCHL1, TNS3, WASHC4, CELSR1, NVL,
SLC7A1, CLC, ZNF395, LGR5, PDZD8, OSBPL10, PRG2, GNAS, POU2AF1, RGS5, MBOAT2, CRISP3, CDH17, TCL1A, ARNT2, NEBL, DEGS1, AKR1C2, TBX2, TRAF3, HNRNPA3, CHP1, WEE1, FZD5, CHPT1,
ID1, TRAF5, CXCL14, ZMYM2, NTS, ARPP19, SCRIB, PAWR, S100P, SMAD6, E2F2, TUBA4A, PAK1, PRR7, COL4A3, JAG1, PDE10A, CDA, OLFM4, CD79B, CPS1, TOP2B, RAP2A, COCH, PFKM,
EFNB2, SPINT2, POSTN, MMP12, NOP56, CCL21, CFTR, EIF2AK3, SLC38A1, MBNL1, PFKFB3, KRT16, PTPRK, PAX5, NDRG1, HERC2, TPD52, SLC25A13, PLXNA1, ABCC4, CXCL13, KBTBD11, UGDH, RUBCNL, VPREB3,
MICAL1, KRT6B, NCF1C, SPINK1, UGT2B17, CTBP2, GPX3, RABEP2, EZR, ODC1, CLTB, NEFM, CSF2RB, HNRNPR, HSD11B2, FOXO1, USP9Y, TMX4, PLCB4, DPEP1, WSB1, PAEP, TENM3, AKR1C1, CD22,
PRKD3, PTCH1, EDEM1, KLK6, RRP1B, PIK3CB, SLC2A1, U2SURP, JADE1, CIAO3, ANXA3, DEFA5, HLTF, SLC3A1, ALOX5, MYB, PLPP3, PPP2R5E, BACH2, MAP7, GNA11, TACC2, UBE2G1, ANP32E, MFSD12,
SCD, QPCT, CSRP2, C8orf33, SLC7A5, DDHD2, FADS1, PLCE1, DESI1, EFNA5, DDR2, SEMA3C, SEPHS1, GRIA2, BCR, ARG1, TCERG1, TNPO2, ROBO1, PAXBP1, SAMD4A, SALL1, LRP4, ADAMDEC1, PRKCA,
GPX2, MCCC2, CYP1B1, DNASE1L3, PI3, NUSAP1, KANK1, SARAF, SEC14L1, GEM, CD19, ITGAV, PHIP, PLA2G4A, FABP1, CADM1, PMP22, TBC1D4, PUS7, HNRNPD, GAB2, GTF2IRD1, LARS2, CHST15, FAM168B,
CENPE, SAFB2, ITIH5, UTP14A, CYP4F3, AUTS2, DEFA4, H2AZ2, SHISAL1, KIF2A, KRT6A, RBM8A, MSLN, VPS28, ICMT, ATP1B3, CNTNAP2, CLNS1A, SRRT, BOP1, SDC1, RBM25, GAL3ST1, ABCC3, KIF11,
BCAT2, DDX42, CRLF1, SPHK2, PLAT, TRIM29, ARHGEF10, PPP1R13B, FOXJ3, KCNJ16, MCCC1, CACNA1D, ENTPD4, ARFIP2, HSPA2, SRSF4, ILF3, UXT, ZNF91, HMCES, TUBGCP3, SETBP1, C14orf132, XPNPEP1, WWC3

Decreased expression (248):
XIC, IFI44L, IFIT1, NIBAN1, ISG15, PROM1, IFI44, IFI6, KRT19, HERC5, CD99, OAS2, TLR4, CASP10, LGALS1, CILP, STEAP1, SERPINF1, SIRT3, NFKBIE, LY96, PLCB1, RAMP1, LPAR6, MX1,
DKK1, CPVL, MYBPC1, THBS4, PUDP, CNPY3, PITX3, F13A1, CFB, TYROBP, SCRG1, PEG3, RNASE1, TLR2, SELL, IFITM1, ZFPM2, DHRS2, PDE4DIP, CXCL10, RGS10, PDP1, MAGEA12, EVI2A, SRPX,
DLK1, CASP4, THBS2, OAS1, SLC15A2, FHL1, HERC6, EIF5A, LYZ, TNFAIP6, TPM2, CES1, MAGEA3, GLUL, CLEC2B, PLA2G2A, IFIH1, RTP4, SLC2A10, TMEM14B, SLC1A1, IFI35, RNASE6, COPS7A, FST,
SLN, AKAP12, PTGS2, FCGRT, SAMHD1, IFITM2, H2AC6, RSAD2, MX2, CD300A, EMX2, SH3BGR, MS4A6A, LGALS13, AP1S2, IL13RA2, XAF1, CTSS, SYT1, CD14, DES, CFI, RAB11FIP2, NLRP3, SPATS2L,
SERPINB2, CX3CR1, AHR, EGR2, SLC1A3, CST3, GIMAP4, TLR5, DAPK1, NEU1, FCER1G, APOBEC3G, KIF2C, CHRDL1, IFITM3, MS4A4A, MLF1, LMO2, HOXC6, IRF7, CEL, AZGP1, RGS4, CASP2, ARID4A,
BEX1, USP18, SAMSN1, ENPP1, CCL8, SKIC8, KDELR3, NKX3-1, HOXC10, IFIT2, PIP, MAGEB2, CFD, FEZ1, SERPINB6, IL1A, SERPINA3, C3AR1, CRIP1, LAMA2, POLR2D, MYL2, TEX10, PHLDA1, TSPAN1,
HLA-C, DUSP5, GSTA4, ITGA4, OASL, LY6E, CLU, LAIR1, ALDH1A1, IFI27, IFIT5, MXRA7, FCGR2B, ANXA10, APOL6, SSX1, AQP9, COQ8A, TMOD1, S100A10, ITM2A, SPINK2, CEBPA, TNFSF4, ATF3,
NRIP3, HSD11B1, DOK5, CGRRF1, VSIG4, HLA-B, RIGI, CASP1, MYL1, RNASET2, GOLT1B, COL6A3, IFIT3, AIF1, KLF6, HPSE, SAMD9, TFEC, EPAS1, LY86, KMO, OLR1, JPT1, MSR1, MB,
PLAAT4, MYO1C, GUSBP3, G0S2, ITGB2, SRPX2, F3, JAM2, CXCL11, DCN, CCR1, ACTN2, CCL15, BCHE, ABCA8, H2BC5, IFI30, APOC1, FN1, RSL24D1, GYPC, HLA-F, ZBTB18, TNNC1, CD163,
ACTA1, CYBA, OAS3, DSE, CD86, PDGFRL, DDX60, AKAP7, ADRB2, CD1B, DHRS9, INHBA, NXT2, RPS26, ESR1, MEA1, VCAN, CXCL8, CCNA1, DRC9, ADA, NRN1, SECTM1
